Organism: Homo sapiens
Source: Enrichr library Proteomics Drug Atlas 2023
Set type: proteins whose abundance changes after treatment with a compound
Resource: https://www.nature.com/articles/s41587-022-01539-0

Up-regulated or higher (147):
- POP5 (POP5 ribonuclease P/MRP subunit)
- TPM4 (tropomyosin 4)
- RAMAC (RNA guanine-7 methyltransferase activating subunit)
- GCLC (glutamate-cysteine ligase catalytic subunit)
- GPX4 (glutathione peroxidase 4)
- SERPINB8 (serpin family B member 8)
- MON1B (MON1 vesicular trafficking associated B)
- FBXO34 (F-box protein 34)
- ZFHX3 (zinc finger homeobox 3)
- GSR (glutathione-disulfide reductase)
- ZYX (zyxin)
- HSH2D (hematopoietic SH2 domain containing)
- CHRNA5 (cholinergic receptor nicotinic alpha 5 subunit)
- COX6B1 (cytochrome c oxidase subunit 6B1)
- CEP85 (centrosomal protein 85)
- RBMXL1 (RBMX like 1)
- NQO1 (NAD(P)H quinone dehydrogenase 1)
- PALB2 (partner and localizer of BRCA2)
- ISCU (iron-sulfur cluster assembly enzyme)
- KIAA0930 (KIAA0930)
- SVBP (small vasohibin binding protein)
- GATAD1 (GATA zinc finger domain containing 1)
- DAAM1 (dishevelled associated activator of morphogenesis 1)
- BCL9 (BCL9 transcription coactivator)
- NUMBL (NUMB like endocytic adaptor protein)
- RNF13 (ring finger protein 13)
- BHLHA15 (basic helix-loop-helix family member a15)
- MYO10 (myosin X)
- KIF21A (kinesin family member 21A)
- UBXN2B (UBX domain protein 2B)
- GPAT3 (glycerol-3-phosphate acyltransferase 3)
- SERPINE1 (serpin family E member 1)
- RPS27A (ribosomal protein S27a)
- FKBP1A (FKBP prolyl isomerase 1A)
- EID2 (EP300 interacting inhibitor of differentiation 2)
- NES (nestin)
- PRG4 (proteoglycan 4)
- JUN (Jun proto-oncogene, AP-1 transcription factor subunit)
- PIR (pirin)
- CTSC (cathepsin C)
- MDM2 (MDM2 proto-oncogene)
- TPM3 (tropomyosin 3)
- TGS1 (trimethylguanosine synthase 1)
- LTA4H (leukotriene A4 hydrolase)
- TPCN1 (two pore segment channel 1)
- CKS1B (CDC28 protein kinase regulatory subunit 1B)
- GPX1 (glutathione peroxidase 1)
- HLA-C (major histocompatibility complex, class I, C)
- SRXN1 (sulfiredoxin 1)
- INPP4A (inositol polyphosphate-4-phosphatase type I A)
- DIRAS1 (DIRAS family GTPase 1)
- PYGO2 (pygopus family PHD finger 2)
- GAB1 (GRB2 associated binding protein 1)
- ATP1A4 (ATPase Na+/K+ transporting subunit alpha 4)
- CDC26 (cell division cycle 26)
- GDF15 (growth differentiation factor 15)
- GSKIP (GSK3B interacting protein)
- PPP1R2B (PPP1R2 family member B)
- UBE2E2 (ubiquitin conjugating enzyme E2 E2)
- DDX46 (DEAD-box helicase 46)
- MICAL2 (microtubule associated monooxygenase, calponin and LIM domain containing 2)
- HMOX1 (heme oxygenase 1)
- RNF113A (ring finger protein 113A)
- TXN (thioredoxin)
- TXNRD1 (thioredoxin reductase 1)
- MCMBP (minichromosome maintenance complex binding protein)
- NDUFAF3 (NADH:ubiquinone oxidoreductase complex assembly factor 3)
- AREL1 (apoptosis resistant E3 ubiquitin protein ligase 1)
- FOSB (FosB proto-oncogene, AP-1 transcription factor subunit)
- NUP43 (nucleoporin 43)
- SMCHD1 (structural maintenance of chromosomes flexible hinge domain containing 1)
- MOCOS (molybdenum cofactor sulfurase)
- FTL (ferritin light chain)
- CECR2 (CECR2 histone acetyl-lysine reader)
- CKS2 (CDC28 protein kinase regulatory subunit 2)
- COQ10B (coenzyme Q10B)
- BRCA2 (BRCA2 DNA repair associated)
- ITGB1BP1 (integrin subunit beta 1 binding protein 1)
- NPM3 (nucleophosmin/nucleoplasmin 3)
- RPL31 (ribosomal protein L31)
- IKZF5 (IKAROS family zinc finger 5)
- RAP1GAP (RAP1 GTPase activating protein)
- UBAP1 (ubiquitin associated protein 1)
- ARHGEF40 (Rho guanine nucleotide exchange factor 40)
- NFIA (nuclear factor I A)
- SPATA2L (spermatogenesis associated 2 like)
- RNF7 (ring finger protein 7)
- MYADM (myeloid associated differentiation marker)
- ADARB1 (adenosine deaminase RNA specific B1)
- SH3BGRL2 (SH3 domain binding glutamate rich protein like 2)
- WTAP (WT1 associated protein)
- BUD23 (BUD23 rRNA methyltransferase and ribosome maturation factor)
- UBXN1 (UBX domain protein 1)
- ZSCAN26 (zinc finger and SCAN domain containing 26)
- LCP1 (lymphocyte cytosolic protein 1)
- TAX1BP3 (Tax1 binding protein 3)
- EEF1A1 (eukaryotic translation elongation factor 1 alpha 1)
- NFE2L2 (NFE2 like bZIP transcription factor 2)
- SPTBN4 (spectrin beta, non-erythrocytic 4)
- IKBKG (inhibitor of nuclear factor kappa B kinase regulatory subunit gamma)
- SNRNP35 (small nuclear ribonucleoprotein U11/U12 subunit 35)
- DOLPP1 (dolichyldiphosphatase 1)
- TXNL1 (thioredoxin like 1)
- BEND7 (BEN domain containing 7)
- FABP5 (fatty acid binding protein 5)
- TFAP4 (transcription factor AP-4)
- MAP2 (microtubule associated protein 2)
- KLC3 (kinesin light chain 3)
- EMC10 (ER membrane protein complex subunit 10)
- STX1A (syntaxin 1A)
- GDPD1 (glycerophosphodiester phosphodiesterase domain containing 1)
- VAV1 (vav guanine nucleotide exchange factor 1)
- HSPE1 (heat shock protein family E (Hsp10) member 1)
- ALAS1 (5'-aminolevulinate synthase 1)
- EIF3I (eukaryotic translation initiation factor 3 subunit I)
- DDX60L (DExD/H-box 60 like)
- FOXO1 (forkhead box O1)
- TTC1 (tetratricopeptide repeat domain 1)
- MAGEE1 (MAGE family member E1)
- GDE1 (glycerophosphodiester phosphodiesterase 1)
- RPL11 (ribosomal protein L11)
- PRKD2 (protein kinase D2)
- SLC7A11 (solute carrier family 7 member 11)
- TRIM16 (tripartite motif containing 16)
- ARHGEF6 (Rac/Cdc42 guanine nucleotide exchange factor 6)
- SELENOH (selenoprotein H)
- SNRPC (small nuclear ribonucleoprotein polypeptide C)
- USP43 (ubiquitin specific peptidase 43)
- SPPL2B (signal peptide peptidase like 2B)
- FUBP1 (far upstream element binding protein 1)
- RPL37 (ribosomal protein L37)
- UPP1 (uridine phosphorylase 1)
- NAV3 (neuron navigator 3)
- BAG3 (BAG cochaperone 3)
- KIFC3 (kinesin family member C3)
- MYH7B (myosin heavy chain 7B)
- SKA3 (spindle and kinetochore associated complex subunit 3)
- ATP7B (ATPase copper transporting beta)
- INO80D (INO80 complex subunit D)
- CCDC57 (coiled-coil domain containing 57)
- HECW1 (HECT, C2 and WW domain containing E3 ubiquitin protein ligase 1)
- SAMD12 (sterile alpha motif domain containing 12)
- CYP4F11 (cytochrome P450 family 4 subfamily F member 11)
- GCLM (glutamate-cysteine ligase modifier subunit)
- ARHGEF1 (Rho guanine nucleotide exchange factor 1)
- FN1 (fibronectin 1)
- GMDS (GDP-mannose 4,6-dehydratase)

Down-regulated or lower (146):
- ACTBL2 (actin beta like 2)
- ACTR1B (actin related protein 1B)
- ADAT1 (adenosine deaminase tRNA specific 1)
- ADCY6 (adenylate cyclase 6)
- ADGRL1 (adhesion G protein-coupled receptor L1)
- AHSA1 (activator of HSP90 ATPase activity 1)
- ALDOC (aldolase, fructose-bisphosphate C)
- AP2A2 (adaptor related protein complex 2 subunit alpha 2)
- ARHGAP42 (Rho GTPase activating protein 42)
- ATP5F1C (ATP synthase F1 subunit gamma)
- ATXN7L3 (ataxin 7 like 3)
- BBS2 (Bardet-Biedl syndrome 2)
- BPTF (bromodomain PHD finger transcription factor)
- CALHM2 (calcium homeostasis modulator family member 2)
- CD63 (CD63 molecule)
- CDC40 (cell division cycle 40)
- CDC42EP3 (CDC42 effector protein 3)
- CDC5L (cell division cycle 5 like)
- CEP78 (centrosomal protein 78)
- CHCHD6 (coiled-coil-helix-coiled-coil-helix domain containing 6)
- CKB (creatine kinase B)
- CLK4 (CDC like kinase 4)
- CNTNAP1 (contactin associated protein 1)
- COPA (coat protein complex I subunit alpha)
- COPG2 (coat protein complex I subunit gamma 2)
- CRELD1 (CRELD disulfide isomerase 1)
- CSTF2 (cleavage stimulation factor subunit 2)
- CTDNEP1 (CTD nuclear envelope phosphatase 1)
- CTTN (cortactin)
- CWF19L2 (CWF19 like cell cycle control factor 2)
- CYB5A (cytochrome b5 type A)
- DBR1 (debranching RNA lariats 1)
- DCAF11 (DDB1 and CUL4 associated factor 11)
- DEAF1 (DEAF1 transcription factor)
- DENND11 (DENN domain containing 11)
- DENND4A (DENN domain containing 4A)
- DHRS2 (dehydrogenase/reductase 2)
- DMWD (DM1 locus, WD repeat containing)
- DNPEP (aspartyl aminopeptidase)
- DOP1A (DOP1 leucine zipper like protein A)
- ERG28 (ergosterol biosynthesis 28 homolog)
- FADS1 (fatty acid desaturase 1)
- FAM120B (family with sequence similarity 120 member B)
- FBXL2 (F-box and leucine rich repeat protein 2)
- FBXO17 (F-box protein 17)
- FBXO46 (F-box protein 46)
- FSIP2 (fibrous sheath interacting protein 2)
- GPCPD1 (glycerophosphocholine phosphodiesterase 1)
- GPS2 (G protein pathway suppressor 2)
- GSTZ1 (glutathione S-transferase zeta 1)
- H1-2 (H1.2 linker histone, cluster member)
- H1-3 (H1.3 linker histone, cluster member)
- HELQ (helicase, POLQ like)
- HEXD (hexosaminidase D)
- HEXIM1 (HEXIM P-TEFb complex subunit 1)
- HOXA9 (homeobox A9)
- ICMT (isoprenylcysteine carboxyl methyltransferase)
- IFITM3 (interferon induced transmembrane protein 3)
- INPP5J (inositol polyphosphate-5-phosphatase J)
- IQCB1 (IQ motif containing B1)
- ISCA2 (iron-sulfur cluster assembly 2)
- IVD (isovaleryl-CoA dehydrogenase)
- JMJD8 (jumonji domain containing 8)
- KAT5 (lysine acetyltransferase 5)
- LDLR (low density lipoprotein receptor)
- LIPE (lipase E, hormone sensitive type)
- LRRC45 (leucine rich repeat containing 45)
- MAP4K4 (mitogen-activated protein kinase kinase kinase kinase 4)
- MAST3 (microtubule associated serine/threonine kinase 3)
- METAP1 (methionyl aminopeptidase 1)
- MIF4GD (MIF4G domain containing)
- MLXIPL (MLX interacting protein like)
- MRFAP1 (Morf4 family associated protein 1)
- MSRB2 (methionine sulfoxide reductase B2)
- MTCH2 (mitochondrial carrier 2)
- NADSYN1 (NAD synthetase 1)
- NAF1 (nuclear assembly factor 1 ribonucleoprotein)
- NDUFAB1 (NADH:ubiquinone oxidoreductase subunit AB1)
- NENF (neudesin neurotrophic factor)
- NFIB (nuclear factor I B)
- NFKB1 (nuclear factor kappa B subunit 1)
- NPRL2 (NPR2 like, GATOR1 complex subunit)
- NR2F6 (nuclear receptor subfamily 2 group F member 6)
- OGFOD3 (2-oxoglutarate and iron dependent oxygenase domain containing 3)
- ORC3 (origin recognition complex subunit 3)
- PBRM1 (polybromo 1)
- PCBP2 (poly(rC) binding protein 2)
- PGAM4 (phosphoglycerate mutase family member 4)
- PIP4K2C (phosphatidylinositol-5-phosphate 4-kinase type 2 gamma)
- PLXND1 (plexin D1)
- POLRMT (RNA polymerase mitochondrial)
- PPP3CA (protein phosphatase 3 catalytic subunit alpha)
- PRPF4 (pre-mRNA splicing tri-snRNP complex factor PRPF4)
- PSMD11 (proteasome 26S subunit, non-ATPase 11)
- PTPRD (protein tyrosine phosphatase receptor type D)
- PXMP2 (peroxisomal membrane protein 2)
- PXMP4 (peroxisomal membrane protein 4)
- PYCR3 (pyrroline-5-carboxylate reductase 3)
- RAB5B (RAB5B, member RAS oncogene family)
- RABEP2 (rabaptin, RAB GTPase binding effector protein 2)
- RBL2 (RB transcriptional corepressor like 2)
- RBM25 (RNA binding motif protein 25)
- RBMX (RNA binding motif protein X-linked)
- RPE (ribulose-5-phosphate-3-epimerase)
- RTL8C (retrotransposon Gag like 8C)
- SEL1L3 (SEL1L family member 3)
- SEPTIN7 (septin 7)
- SHANK2 (SH3 and multiple ankyrin repeat domains 2)
- SHFL (shiftless antiviral inhibitor of ribosomal frameshifting)
- SIVA1 (SIVA1 apoptosis inducing factor)
- SLC12A8 (solute carrier family 12 member 8)
- SLC35F6 (solute carrier family 35 member F6)
- SLC3A2 (solute carrier family 3 member 2)
- SLC44A1 (solute carrier family 44 member 1)
- SLC71A2 (solute carrier family 71 member 2)
- SMARCB1 (SWI/SNF related BAF chromatin remodeling complex subunit B1)
- SMTN (smoothelin)
- SNRPD1 (small nuclear ribonucleoprotein D1 polypeptide)
- SNRPD3 (small nuclear ribonucleoprotein D3 polypeptide)
- SNX13 (sorting nexin 13)
- SON (SON DNA and RNA binding protein)
- SPR (sepiapterin reductase)
- SQSTM1 (sequestosome 1)
- SSR4 (signal sequence receptor subunit 4)
- STARD10 (StAR related lipid transfer domain containing 10)
- SUMO1 (small ubiquitin like modifier 1)
- SYNE1 (spectrin repeat containing nuclear envelope protein 1)
- TAB1 (TGF-beta activated kinase 1 (MAP3K7) binding protein 1)
- TAF9B (TATA-box binding protein associated factor 9b)
- TEAD2 (TEA domain transcription factor 2)
- TIMM17B (translocase of inner mitochondrial membrane 17B)
- TIMM9 (translocase of inner mitochondrial membrane 9)
- TMEM168 (transmembrane protein 168)
- TRAM1 (translocation associated membrane protein 1)
- TRAP1 (TNF receptor associated protein 1)
- TSN (translin)
- TSPAN6 (tetraspanin 6)
- TXNDC9 (thioredoxin domain containing 9)
- U2AF2 (U2 small nuclear RNA auxiliary factor 2)
- UBA6 (ubiquitin like modifier activating enzyme 6)
- VAMP8 (vesicle associated membrane protein 8)
- VRK1 (VRK serine/threonine kinase 1)
- WDTC1 (WD and tetratricopeptide repeats 1)
- XXYLT1 (xyloside xylosyltransferase 1)
- ZNF165 (zinc finger protein 165)
- ZNF581 (zinc finger protein 581)

Set: Bromopyruvic Acid
